BRD-K33438042
Homo sapiens, Harmonizome dataset LINCS L1000 CMAP Chemical Perturbation Consensus Signatures

Set type: small molecule perturbation
Association: gene-small molecule associations by differential expression of gene following small molecule perturbation
Measurement: gene expression by L1000 assay

Increased expression (276):
AGL, MAPK13, CTBP1, TNIP2, SOWAHC, PIH1D1, SHB, EBF2, TBXA2R, ZNF395, TRH, LAMA3, CCDC85C, PRR4, GALNT6, MFAP2, LPO, APBA3, DBH, IVL, OR2H2, KCNC3, SH3PXD2A, PHAF1, GPR50,
C10orf95, ATP5ME, KLK14, CALML3, CXCR4, MATN3, SLC17A4, ATF7, NKX2-8, NTF3, GRK5, HEYL, SPATS2L, SPRY2, WDR1, PFKFB1, SPIDR, ADGRA2, LDB2, RHOD, RAB35, PGF, MARCKS, NSD2, HRC,
TEX28, CCND2, NAALADL1, IFITM1, WDR43, SPRR1A, NDOR1, PRB1, MAP7D3, KRT37, TBC1D2, CHRNE, FOXP3, RBMS3, CAVIN1, SMYD5, GLRA2, VPS53, SLC28A1, SLC25A42, AGPS, CLDN11, ABCB11, HCRT, STXBP2,
DRD3, LHX5, KRT6B, MRC2, CAVIN3, UBTD1, OXT, MTNR1B, SRPX2, PDE4C, PRB3, SLC75A1, PJA1, ZNF423, PRB4, TCTN1, F2R, ETV3, UTS2, AVPR1B, GPC4, DHX34, SPRR2B, CHRND, SERPINH1,
TIMCC, DYSF, ADAMTSL2, MBL1P, SH2D3C, TM9SF4, PRDM1, TBKBP1, OPA3, ART4, BICD2, KRT6A, TTPAL, NAA16, SIX1, OR7C1, RGS5, ITGA7, RET, SLC17A9, UPK2, OGFOD1, P2RX4, CYTH4, EHD2,
KCNQ3, ACKR2, DISC1, WSB2, SLC1A7, OR1A2, GRPEL1, FXYD1, PHB1, PPP2R1A, HS6ST1, KRT16, NT5M, DSE, CD34, HPSE2, TINAGL1, SPRR3, GNB1, OLFML2A, DNAJB5, GCK, ATP1A3, PPEF1, USF2,
F10, CELP, GPR135, PNMA2, SLC12A4, SERPINF2, RRAD, U2AF2, IKZF4, CEP43, CHST7, GNRH2, LMX1B, ARL6IP4, SYNGR1, PITX2, RARA, ROBO4, ANKRD28, HNRNPA3, DCAF16, HACL2, RARG, TGM1, ADAMTS8,
CD248, UTP20, DPM2, SCNN1D, DRD4, STIP1, GHRHR, DRG2, SLC6A3, FXN, PRPF31, SLC6A13, MCC, GH1, SLC2A1, REL, SNN, PCDH12, TNNI1, PUS1, KLF7, WDR18, ICAM3, LAS1L, PEX14,
ADD1, MYL9, CHAD, PRDM14, CDH6, FRMPD1, RBM19, CA6, VWA8, FN3K, URM1, ENG, TUBA4A, ADCY3, ARHGEF15, CDKL5, HAAO, FGF21, SYT2, KXD1, QPCTL, PSTPIP1, PIGG, DACH1, NLE1,
ABO, FZD2, ELAVL2, CDK6, PSMD5, KLK12, LSM7, CCDC70, NPR2, TLK2, LETM1, BRMS1, NMRK2, NOP14, TNFRSF10C, EDNRA, INO80D, WNT11, DOC2B, TSPAN12, SMAGP, MYCT1, ZFPL1, DHRS12, COG7,
CDHR5, DMAC2, C12orf43, VWA1, NELFA, DCAKD, FZD1, CASKIN2, CDIP1, NRIP2, SMR3B, AQP5, HTN1, LRRC32, PPP1R15A, ZNF551, SMYD2, HSPB6, UFM1, EFNB2, CDX4, RAB3IL1, PYGM, ZFP36L1, CYSLTR1,
RNF126P1

Decreased expression (206):
SNX13, ARNT2, GPNMB, CENPM, PLA2G7, IKBKB, ADAMDEC1, FAT1, NCOA4, PEX11A, ING2, DNAL4, ROPN1B, NAA11, MFSD1, DPP6, ATP6V1A, SRF, MARCO, CEMIP, VAV1, ADI1, RGS13, TAX1BP1, SEC24B,
POLR2B, VTCN1, DRG1, LINS1, AGO4, SLC6A16, GGA2, CENPU, TRIM27, ADPGK, LNPEP, GTF2E1, PPWD1, MS4A6A, ALG6, IGSF9B, TOP2B, NFATC2IP, ETF1, LCMT1, ACTL8, SRCAP, IL1R1, FRK, CLDN7,
SLC35A1, MIOS, RWDD2A, ALOX5, TRIM33, CALCOCO2, LMO7, FUCA1, CD1A, ZNF200, SNX2, JAK2, MTCL2, RNASEL, SMC4, ANKHD1, RBM5, CSPP1, CEP76, PANK4, ATP6V0E1, DECR1, PTPRF, GPR137B, PSMA4,
BTF3P11, THOC2, WDR26, MORC2, CPVL, HS2ST1, DCT, H2BC21, APH1B, HMGXB3, ZSCAN16, TM9SF2, USP1, CAND1, MYB, TTC19, COASY, PDXDC1, IQCB1, DNMT1, DPF1, PEX13, E2F6, DMXL2, RARS1,
UFSP2, TRAPPC11, NARF, SLAMF1, CGREF1, PLA2G2D, MOK, CAT, PHEX, CSN1S1, TESPA1, HGD, HGSNAT, NALF2, ZBTB14, BBS4, NPHP4, GALNT3, NUDT6, ITCH, C1QB, OFD1, ZNF273, GK3, MGST2,
TOR3A, STK26, CCNA2, TRIM52, SMARCA5, TLR1, MYO9A, CD163, DRC9, CFAP45, SPP1, GABRP, MACROH2A1, ZNF654, STMN1, LRP2BP, LRRFIP1, MS4A4A, TUBAL3, ZNF266, ATP6V1E1, SIM2, SLC25A17, PEX11B, MAD2L1BP,
SLC30A5, NASP, H4C1, STX16, UTP6, CNNM1, VPS54, H1-2, CD2, LUC7L, ST13, NEIL3, NUPR1, OR7E24, CADM1, PSME4, TRIM2, TINF2, GCNT2, MRM2, CDC40, ZSCAN31, RBM4, IRAK4, CD44,
BCL2L14, EGF, NGLY1, GLO1, NAPG, TSPAN3, CCPG1, TREML2, MC2R, BTAF1, OR7A17, TRIP11, PSMD6, CCT6B, SCAMP1, EFHC2, ARL8B, CREB3L2, ZPBP, CLASP2, UGT8, NAA50, SLC7A7, FPR3, SLC16A10,
SERPINB7, CLK2, NSUN3, DHX29, PVT1, ZNF672
